# BRD-K19220233_JNK-9L_LNCAP_24_h_10_um

Organism: Homo sapiens
Source: Harmonizome dataset LINCS L1000 CMAP Signatures of Differentially Expressed Genes for Small Molecules
Set type: small molecule perturbation
Association: gene-small molecule associations by differential expression of gene following small molecule perturbation
Measurement: gene expression by L1000 assay

Increased expression (102):
- PRKAR2B (protein kinase cAMP-dependent type II regulatory subunit beta)
- ALDH5A1 (aldehyde dehydrogenase 5 family member A1)
- AKR1C2 (aldo-keto reductase family 1 member C2)
- LGALS3 (galectin 3)
- PBLD (phenazine biosynthesis like protein domain containing)
- SPARC (secreted protein acidic and cysteine rich)
- CSTA (cystatin A)
- FOSB (FosB proto-oncogene, AP-1 transcription factor subunit)
- RIDA (reactive intermediate imine deaminase A)
- IGFBP7 (insulin like growth factor binding protein 7)
- EPHX1 (epoxide hydrolase 1)
- ITM2A (integral membrane protein 2A)
- CPB1 (carboxypeptidase B1)
- CADM1 (cell adhesion molecule 1)
- MMP1 (matrix metallopeptidase 1)
- RUBCNL (rubicon like autophagy enhancer)
- CYFIP2 (cytoplasmic FMR1 interacting protein 2)
- COL3A1 (collagen type III alpha 1 chain)
- FABP5 (fatty acid binding protein 5)
- 1060P11.3
- LINC00342 (long independently transcribed non-coding RNA 342)
- CYBA (cytochrome b-245 alpha chain)
- NIBAN1 (niban apoptosis regulator 1)
- TGFBI (transforming growth factor beta induced)
- SERPINE2 (serpin family E member 2)
- ENO2 (enolase 2)
- CLU (clusterin)
- PLVAP (plasmalemma vesicle associated protein)
- RABAC1 (Rab acceptor 1)
- RAB31 (RAB31, member RAS oncogene family)
- H1-2 (H1.2 linker histone, cluster member)
- NPC2 (NPC intracellular cholesterol transporter 2)
- TRIB2 (tribbles pseudokinase 2)
- GPNMB (glycoprotein nmb)
- GSN (gelsolin)
- LTA4H (leukotriene A4 hydrolase)
- ALOX5 (arachidonate 5-lipoxygenase)
- SGCB (sarcoglycan beta)
- SPRED2 (sprouty related EVH1 domain containing 2)
- G0S2 (G0/G1 switch 2)
- OSBPL10 (oxysterol binding protein like 10)
- MXRA7 (matrix remodeling associated 7)
- COL6A3 (collagen type VI alpha 3 chain)
- GOLGA8B (golgin A8 family member B)
- ABCC5 (ATP binding cassette subfamily C member 5)
- EIF5A (eukaryotic translation initiation factor 5A)
- RAMP1 (receptor activity modifying protein 1)
- AP3S1 (adaptor related protein complex 3 subunit sigma 1)
- LDOC1 (LDOC1 regulator of NFKB signaling)
- CYBRD1 (cytochrome b reductase 1)
- ALOX5AP (arachidonate 5-lipoxygenase activating protein)
- AQP1 (aquaporin 1 (Colton blood group))
- GPM6A (glycoprotein M6A)
- NPIPB3 (nuclear pore complex interacting protein family member B3)
- ABCA1 (ATP binding cassette subfamily A member 1)
- GSTA1 (glutathione S-transferase alpha 1)
- AKR1C1 (aldo-keto reductase family 1 member C1)
- SH3BGRL (SH3 domain binding glutamate rich protein like)
- C5AR1 (complement C5a receptor 1)
- PLBD1 (phospholipase B domain containing 1)
- KRT19 (keratin 19)
- S100A10 (S100 calcium binding protein A10)
- KCNMA1 (potassium calcium-activated channel subfamily M alpha 1)
- SH3YL1 (SH3 and SYLF domain containing 1)
- SERPING1 (serpin family G member 1)
- TRA2A (transformer 2 alpha homolog)
- CTTN (cortactin)
- CLC (Charcot-Leyden crystal galectin)
- TGFB1 (transforming growth factor beta 1)
- TCL1A (TCL1 family AKT coactivator A)
- APOBEC3G (apolipoprotein B mRNA editing enzyme catalytic subunit 3G)
- IFI30 (IFI30 lysosomal thiol reductase)
- AMFR (autocrine motility factor receptor)
- XPNPEP1 (X-prolyl aminopeptidase 1)
- PLAU (plasminogen activator, urokinase)
- ABCG2 (ATP binding cassette subfamily G member 2 (JR blood group))
- LYN (LYN proto-oncogene, Src family tyrosine kinase)
- TIMP3 (TIMP metallopeptidase inhibitor 3)
- PCOLCE2 (procollagen C-endopeptidase enhancer 2)
- PDK4 (pyruvate dehydrogenase kinase 4)
- PCK1 (phosphoenolpyruvate carboxykinase 1)
- FGFR3 (fibroblast growth factor receptor 3)
- STC1 (stanniocalcin 1)
- MMP9 (matrix metallopeptidase 9)
- PPFIBP1 (PPFIB scaffold protein 1)
- LOC100272216
- STK26 (serine/threonine kinase 26)
- ADD3 (adducin 3)
- IGFBP2 (insulin like growth factor binding protein 2)
- SNX10 (sorting nexin 10)
- NTS (neurotensin)
- CDKN1A (cyclin dependent kinase inhibitor 1A)
- PFKM (phosphofructokinase, muscle)
- HMGN5 (high mobility group nucleosome binding domain 5)
- COXFA4L2 (cytochrome c oxidase hypoxia associated subunit FA4L2)
- IFITM1 (interferon induced transmembrane protein 1)
- AGL (amylo-alpha-1,6-glucosidase and 4-alpha-glucanotransferase)
- NQO2 (N-ribosyldihydronicotinamide:quinone dehydrogenase 2)
- ANXA1 (annexin A1)
- TMBIM6 (transmembrane BAX inhibitor motif containing 6)
- ANKRD36B (ankyrin repeat domain 36B)
- GUSBP3 (GUSB pseudogene 3)

Decreased expression (105):
NOL11 MAPK6 ERBB2 IMP3 IGHM RNMT CHTOP MYBPC1 CDC20 TOB1 TIMM17A AKAP1 HSPA2 ENC1 DUSP7 ATP6V1B2 XBP1 BAG3 PSMD3 CDCA4 TCN1 TFB2M CANT1 PRP4K WDR82
PNP DNAJA1 S100A7 SEH1L NEDD9 DAG1 ZFP36L2 H2AX CHORDC1 NFIB ATP1B1 HSPA8 CXCL14 HSPH1 DEPDC1 KEAP1 C1orf116 ACSL3 PRPF4 UBE2C NRIP1 NUP62 FASTKD5 DPH2 MYC
SCEL CDC25B RFK SLC38A2 CDC25A KRT15 MAT2A PCNA GABBR2 TMPO DDIT4 MAK16 TXLNA TFAP2A BTBD3 YWHAE RAB14 SPRY1 S100A8 NEK2 AASDHPPT MED1 INHBB FEN1 DKK1
DNAJB1 KIF20A PIP4K2B CHMP7 NET1 SLC30A1 MYH10 KPNA2 SDC1 CCNA2 CRNKL1 SYNCRIP NGDN PIK3R3 MRTFB SCAND1 ATMIN HPGD MED17 ILF3 ABCF3 USP7 NUP98 TACC2 FOXO3
LIMCH1 RAE1 DLGAP5 CCNE2 ASS1
